Organism: Homo sapiens
Source: Enrichr library Gene Perturbations from GEO
Set type: genes differentially expressed after knockdown, knockout, mutation or overexpression of the named gene
Resource: http://www.ncbi.nlm.nih.gov/geo/

Up-regulated or higher (279):
ACTG1, ACTR2, ADIRF, AKR1C3, AKR1C4, ALDH3A1, ALDH7A1, ALDH9A1, ALDOA, ANXA10, ANXA5, ANXA8L1, AP3B1, ARGLU1, ATOX1, ATP1A1, ATP5F1B, ATP5F1E, ATP5F1EP2, ATP5MC2, ATP5PD, ATP5PF, ATP5PO, ATP6AP1, ATP6AP2,
ATP6V0E1, B2M, BASP1, BCAP31, BOD1, BTF3, C12orf57, C19orf33, C5orf15, CAMK2N1, CAMLG, CAPNS1, CAPRIN2, CAVIN3, CCNB1, CDK7, CEBPB, CIB1, CKLF, CKS1B, CLEC2D, CLINT1, CLPTM1L, CLTB, COL17A1,
COMMD3, COX5B, COX6B1, COX6C, COX7A2, COX7B, COX7C, COX8A, CRIP1, CRIP2, CST3, CTNNA1, CTSD, CTSL, CYBA, CYSTM1, DAZAP2, DCTN2, DHRS3, DUSP1, DYNC1LI2, DYNLRB1, EEF1G, EFEMP1, EGR1,
EIF3E, EIF3K, EIF4A2, EIF4B, EMP3, ENO1, EPB41L4A-AS1, ERAP2, ERGIC3, ETF1, F2RL1, FAF2, FOS, FOSB, GAPDH, GIMAP4, GLUD1, GSTO1, GTSF1, GUK1, H2BC12, H3-3A, H3P6, HARS1, HBEGF,
HEXB, HIGD2A, HINT1, HLA-A, HLA-B, HMGCR, HNRNPA0, HNRNPA1P33, HNRNPAB, HSBP1, HSD17B4, HSPA9, HSPB1, ID1, IDH3B, IFI27, IFI6, IFITM1, IFITM2, IFITM3, IGFBP6, IK, ISG15, JUN, JUND,
KIAA1191, KIF20A, KLK11, KRT17, KRT19, KRT5, LAPTM5, LASP1, LGALS1, LGALS3BP, LIMA1, LOC728554, LY6E, MACROH2A1, MAT2A, MAT2B, MDH1, MFGE8, MGAT1, MGST2, MGST3, MORF4L2, MRPL22, MRPL36, MRPS6,
MT1A, MT1X, MT2A, NAPRT, NCOA4, NDUFA1, NDUFA12, NDUFA2, NDUFA3, NDUFA8, NDUFB3, NDUFB5, NDUFS3, NDUFS4, NDUFS5, NDUFS8, NDUFV1, NHP2, NOP53, NOSIP, NPC2, NSA2, NT5E, NUCB1, OCIAD2,
PDLIM1, PFDN1, PFDN5, PGAM1, PHPT1, PITX1, PKM, PLAAT4, PLAU, PLIN3, PLSCR3, PPIAL4A, PPIC, PPP2CA, PRDX5, PSMA6, PSMB10, PSMB6, PSMB7, PSMC1, PSMC4, PSMD10, PTMS, PTTG1, PTTG3P,
RAB5B, RACK1, RALB, RARS1, RBM22, REEP5, RNU6-15P, RPL13A, RPL13AP6, RPL18A, RPL21, RPL24, RPL26, RPL26L1, RPL27A, RPL30, RPL35A, RPL36AL, RPL37A, RPL8, RPLP2, RPS13, RPS14, RPS16, RPS23,
RPS3, RPS4X, RPSA, RRAS, S100A10, S100A11, S100A2, S100A4, S100A6, SDHA, SEC61G, SH3BGRL3, SLC1A3, SLC20A1, SLC25A46, SNHG1, SNHG5, SNRPB, SQSTM1, SRP14, SRP19, SSR4, STING1, STIP1, STMN3,
SUMO2, TBCA, TCEAL9, TECR, TENT2, TGFBI, TIMP1, TLE5, TMBIM4, TMBIM6, TMCO1, TMED7, TMED9, TMEM59, TPI1, TSC22D1, TUBB4B, TXNIP, UBA52, UBB, UGT1A10, UGT1A6, UQCRBP1, UQCRH, UQCRQ,
VDAC1, WDR54, ZCCHC9, ZMAT2

Down-regulated or lower (321):
ARF5, KRT4, SUPT16H, ALCAM, BCYRN1, DNAJA1, RPL13AP5, RAB5IF, RRP7BP, LTBR, NONO, CDK4, HCFC1, THBS1, PURB, SET, PPT1, DYNC1H1, PARP1, H19, ACTN1, HSPA8, KPNB1, FSCN1, RPS27A,
MSH3, RHPN2, FAU, SRSF2, TXNDC17, CD24, YWHAH, CKAP4, RPN1, POM121C, SEC61A1, PTBP1, RPS2, OXSR1, IGFBP5, GGA1, MTPN, CLDN1, TACSTD2, GALNT11, MET, GABPB2, RPL12, PON2, PSME4,
RPL39, ARPC1A, SYNCRIP, FOXA1, RPS5, EIF4G2, GNB1, EIF4A3, NUP205, DSTN, SRRM1, SLC7A5P2, FAT1, TRIP6, LOC644936, EZR, SACK1D, ROCK2, TGM2, CDK2AP1, CCR6, FLNB, GTPBP4, PHGDH, POLR2A,
HSPD1, PYGL, DDX21, AKR1B10, PLXNA1, TXNDC5, NMU, F2R, MYH9, KRT7, GARS1, PLOD3, H2AZ1, EEF1A1, EIF3A, CDH1, FTL, ARHGEF18, SEPTIN9, RPL31, STOML2, MSN, TPM2, RPL19, F3,
LAMA5, TMEM230, UQCRHL, CALR, TP63, PPP2R1A, PTGES3, SLC1A5, GAGE4, CHCHD2, NOL6, PCBP1, TKT, TUBA1C, CALM2, MYL12A, IRAK1, RPL18, ZYX, RHOA, RPS12, PSMB1, DNMT1, LMNB2, MAP2K1,
SNRPD2, DCBLD2, MCM7, RRM1, TRRAP, FLJ43681, PTPRF, PRC1, PDCD7, ESYT2, LDHB, TNFRSF12A, PRDX1, KRT6A, KHDRBS1, GPX2, ROMO1, EIF4A1, FJX1, CAV1, PRDX3, SPCS1, CSTB, GAGE12F, YARS1,
NUP160, TFRC, KRT13, PPA1, MTCH1, MCM3, RHEB, RPS3A, RTN4, EBNA1BP2, HNRNPM, TMSB10, DYNLL1, IARS2, HPRT1, ALDH1A3, FAM120A, SND1, RN7SL1, DLD, COXFA4, CSNK1G2, GEMIN4, RPS11, CPA4,
BRI3, LCP1, RPL38, PERP, CDK6, ZNF674, SEMA3A, ACO1, NIP7, TUBA1B, MYOF, SRSF1, GCN1, GID8, SNRPA1, RPLP1, B4GALT5, VCL, NUCLEOLIN, SMARCC1, TOMM5, PTPN1, GGCT, SRSF9, MDH2,
GSDME, SEM1, ZNF876P, ADCY3, TOMM7, CALU, CALM3, H4C3, OAZ1, EIF3B, HNRNPR, SPINT2, PFN1, CTPS1, SEC61B, ORC6, MSH6, BZW2, AGRN, ANXA1, PRPF8, LAMC1, PBDC1, PABPC1, CYB5B,
POTEF, DDX5, HNRNPD, PLS3, ANXA2P1, RPN2, PTGS2, EMP1, GAGE2B, DEFB1, RPS19, PTGFRN, FGFBP1, PTBP3, CSE1L, SAE1, UBE3C, PUS7, GSTP1, GJC1, NSUN2, TARS1, TAF15, EIF3I, WASL,
PLOD1, AHNAK, SNRPG, CAV2, DRAP1, PDCD5, PCLAF, ARHGAP21, TMA7, HIBADH, ANP32B, HECTD1, DKC1, LRRC74BNL, ATP5MF, RPS21, NARS1, GSPT1, RPL6, MELK, RPL19P12, PRNP, NFKB1, RPS24, RPL27,
CTSZ, TCAF1, BUD31, ACTN4, ZFP91, KPNA6, DSG2, POLE4, NDUFB2, PABPC4, PSMC2, NDUFAB1, TXN, NUCKS1, ANXA2P2, AKR1B1, SLC2A1, YWHAB, RPS6, GOLGA3, RPL32, RPL13AP20, CEACAM6, ANLN, API5,
FARSB, ARPC2, GAGE12G, LSM5, SSBP1, TNFRSF21, SERPINB2, CRABP2, FAM177A1, CUL1, IGFBP4, MYL6, LDHA, RPL4, RPS25, TRIM28, ANO1, IGFBP2, NOP56, PTPN11, HSP90AA1

Gene set: CTNNB1 KO human GSE63072 sample 2583
Study: GSE63072
